CRCGN015_MCF10A.WT.HP_24H:K19
Homo sapiens, Harmonizome dataset Carcinogenome Chemical Perturbation Carcinogenicity Signatures

kynurenic-acid 103.62 um perturbation at 24 h in MCF10A.WT.HP (Carcinogenome)

Set type: small molecule perturbation
Association: gene-small molecule perturbation associations by differential expression of gene following small molecule perturbation
Measurement: gene expression by L1000 assay

Increased expression (49):
AXIN1 MAMLD1 E2F2 VAV3 USP7 TIPARP DHRS2 CCL2 SRC PARN IGHMBP2 RELB TBCA RPS8 BCAN UNC119 SMCP PDIA5 LOC102724023 KRT81 KBTBD2 PNRC2 LOC112694756 TSG101 SDF2
SPRR2B MRPL23 GRAMD1B PIGZ SIGLEC5 DENND2D CD40LG COMP TPSG1 EIF1B CRNN GSTO1 RPS25 ZMYM1 SNRPG PLK1 EXOSC9 USP13 RAP1A NDUFB1 ARL6IP1 MRPL57 TFAP4 STAG2

Decreased expression (56):
TGFB3, YARS2, MRPS2, DNM1L, PIK3C2B, GOLT1B, PAEP, MED21, TENT4A, CMAS, CAPRIN2, RECQL, DDX11, CDH5, GAREM1, ASNS, ERGIC2, INTS13, SEC16A, PPP1R26, MAN1B1, CANT1, IPO8, REXO4, TMEM184B,
ADAR, VTI1B, UBAC1, RARS1, CS, ATF5, PRKD2, YARS1, ASS1, TMEM43, SNAI2, GOLT1A, NELFB, SLC61A1, DDX47, PLEKHA5, FLRT3, CRTAP, TWSG1, TNFRSF21, LAMA2, CCDC91, ADGRL4, ADGRF5, RTCA,
IFNGR1, RBFOX2, HTATSF1, KIAA0930, KCNJ8, SMAD1
